MASTL
Homo sapiens, Harmonizome dataset LINCS L1000 CMAP CRISPR Knockout Consensus Signatures

microtubule associated serine/threonine kinase-like. This gene encodes a microtubule-associated serine/threonine kinase. Mutations at this locus have been associated with autosomal dominant thrombocytopenia, also known as thrombocytopenia-2. Alternatively spliced transcript variants have been described for this locus. [provided by RefSeq, Feb 2010] (NCBI Entrez Gene Database, 84930)

Link: https://ncbi.nlm.nih.gov/gene/84930
Set type: gene perturbation
Association: gene-gene associations by differential expression of gene A following perturbation of gene B
Measurement: gene expression by L1000 assay

Increased expression (249):
MAF IFI27 MX1 ZMYM2 ISG15 GOLGA8A IFI44L IFI6 NEAT1 DNAJA3 STC2 IFIT1 NAV2 CREB3L2 KLHL21 CXCL1 COL11A1 MAFB CXCL8 PDGFC ABAT DOCK9 TPP1 MAGEA3 MX2
ABCG1 NOTCH2NLA LTBP2 ARID4B SIDT2 SPOCK1 RRAGD ZC3H11A UBR4 SLC7A1 GNAS OAS1 SPEN HMOX1 SLC19A2 CPS1 TENT5A BST2 KANK1 VGLL4 TNFRSF10B DNAJB2 IFI44 FOXO1 NID2
SLC39A14 AGO3 SMAD3 GRIA2 BASP1 OAS3 SMC1A HERC6 CLDN1 PIEZO1 IGF2R TRIO RHOBTB3 CLGN KLK11 GBP2 OAS2 GPX3 KLC1 TM4SF1 PLOD2 H2BC12 GPC3 BCOR XIC
SERPINB2 PAN2 PDZD2 IRS2 ADI1 MAPK6 CTSA PSPC1 HSPA1A CD55 FNDC3B VLDLR BMI1 DDIT3 ITPRID2 MRPS30 GAS1 BAZ2B KMT5B CRTC3 IRF7 TRAPPC3 LIPG INPPL1 ACSL1
TARS1 ADO HECTD4 ITGAV YARS1 PKD1P1 DDX42 WT1 N4BP2L2 SUCO CHD7 TXLNA PDE10A SLC3A2 TBX3 FNDC3A NUP58 AIM2 DDX3X KCTD5 PLEKHB1 JMJD1C SLC7A8 PFKP SUSD6
PELI2 TLE4 TAF1D LRRC8D CCNL2 RBM15 AMDHD2 PLK2 CDK17 ELF1 RNF6 DYRK1A PRRC2C SLTM ZMPSTE24 HSPH1 BAG3 CITED2 RREB1 ANKRD11 MEOX1 PER3 ANXA3 SLC38A1 MAP4K4
GRN APOB ATP9A PPFIA1 RTN2 SEC11A ZZEF1 GADD45B IGHMBP2 AHNAK PRAME NFAT5 SCUBE2 ATP6V0E1 EFNA1 GABRE EPB41L3 PRSS8 ZNF148 MBNL2 DENND5A NOTCH2 MAPK8IP3 MAP1LC3B DDX17
CDV3 HERC2 GTF2IRD1 INTS6 CDK5RAP3 RB1 PIEZO2 PLAT STAT1 GBP1 FOXO4 VPS28 RRBP1 PARP4 TRIB1 ABCB6 NRIP1 MAN2C1 MED13 TUBA4A ANKRD27 BBX NPC1 AADAC TNIK
CLEC2B ANKRD12 ARPP19 MYO10 SETD5 GNL2 MYC SYCP2 PRKAR1A GNA11 P4HA2 AFF1 SARAF PANX1 TACC2 TRIB3 FYCO1 PITX2 HS2ST1 TPCN1 USP47 AMOTL2 NPIPA1 WWC3 CD163
PNN RABEP2 IGFBP1 RANBP2 HTATIP2 USP48 PICALM IL6 MFSD1 JUP MACF1 TULP4 TRIP12 OGT EGR1 CSGALNACT1 ARG1 TCIM ZCCHC8 RRAGC LYST CHAC1 PPL ADCY9

Decreased expression (250):
LTF, EMX2, CHI3L1, ENPP2, FCGBP, GRB7, S100A8, CRYBG1, HPGD, MOXD1, FABP7, CSTA, RBM3, PRPF4, CA2, LGALS1, WFDC2, YWHAH, SMAGP, CEP15, TMEM14B, PADI2, SCGB2A1, CETN2, KRT19,
SPON1, FGFR3, BAMBI, RGS10, FAR2, S100A7, MEF2C, HLA-DQA1, ACTA2, ACAT2, IL10RB, OLFM4, CEACAM7, PLEKHJ1, SLC5A6, LYZ, CAPG, DNTT, FASN, TAGLN2, CYB5A, TPM4, PRKAR2B, CD1C, CHKB,
SPA17, RPS4Y1, CASP1, AKR7A2, LTB, LPAR1, TUBB2A, CD52, SERPINB9, AKR7A3, NUSAP1, TUBA1A, MXRA7, ADORA2B, ADH1C, ELF3, POSTN, TSPAN1, HMGB3, CRK, PLIN3, CLCA4, CD48, MSMO1, ADAM28,
FHL1, HPRT1, STEAP3, TMT1A, FOXG1, NFKBIE, RAB25, GALNT6, NDRG2, POLE3, TMEM47, SNAP25, ADH1B, AREG, PDE4B, C3, SIVA1, PTGIS, VAV3, RFC2, MED6, IER3IP1, CENPX, CA4, PITX3,
AXL, MME, ATG5, RARRES1, PPP1CB, LST1, CYP1B1, MAGT1, CA9, NIP7, CYB561, BIRC5, GLTP, MREG, SLC4A4, MUC4, SERPINF1, TP53, BLNK, DSTN, RASGRP1, PSRC1, DMBT1, UQCRC2, MS4A12,
LSM2, RAB4A, HILPDA, DAZAP2, RANBP1, POLR2I, MMP12, PLEK2, ACOX2, BSPRY, AHCY, ADD3, TUBB4B, ASRGL1, LGALS13, PEA15, SDC1, SCNN1A, PAMR1, CEMIP, KRT20, PPP1R3C, CD200, ELN, SDHAF3,
SLC15A2, SIRT3, RAB32, YIPF5, CDH3, MLF1, DCXR, QRSL1, CLDN10, NANS, DHDDS, PSMC3, SIDT1, MPC2, ARPC1A, TUBB3, CCK, ISYNA1, HLA-DOB, ANGPT1, FXYD6, PTGES, MYBL2, GUCY1A1, C1orf54,
CLU, SLC6A8, CXCL12, IDH2, SPDEF, IRF6, CCNA2, CEP68, ARHGAP32, TMEM231, LEFTY1, CD8A, MMP9, HOPX, MCF2L, NPM3, LYN, NT5E, INSIG1, SLC35E3, CD300A, ADIRF, STMN2, CCNC, SPINK5,
CASP10, SCGB1A1, TRAF3IP2, GINS2, CES1, NRGN, TLCD3A, POLR2L, STOML2, ELP5, THBS2, TRAM1, CPM, SRC, TREM2, H2AZ2, NEK2, NUDT11, GPA33, POLE2, CD1E, TP53I3, HAUS4, LY86, OAZ1,
TOMM22, HLA-DPA1, LTBP1, ALDH5A1, POLR2J2, ASF1B, FXYD2, ARL2BP, CRYM, OIP5, YWHAQ, TTYH1, TOR3A, CTNNB1, C1orf174, THBS1, TFDP1, FAM3C, OLFM1, SKIC8, SELENBP1, ANXA2, METRN, IFT57, DEFB1
